# IDO1

Organism: Homo sapiens
Source: Enrichr library LINCS L1000 CRISPR KO Consensus Sigs
Set type: genes differentially expressed after knockdown, knockout, mutation or overexpression of the named gene
Resource: https://maayanlab.cloud/sigcom-lincs/#/Download

Up-regulated or higher (242):
ABCG2, ABHD4, ACOX2, ADA, ADAMTS1, AGR2, AHNAK2, AK4, AKR1B1, ALOX5AP, AMD1, ANK2, ANXA3, AOPEP, ARHGDIB, ARHGEF10, ASB9, ATF3, B3GNT2, BAALC, BCL3, BHLHE41, BIRC3, BMP2, BST2,
C7, CA12, CAMK2N1, CAV1, CCN1, CCN2, CCNA1, CD34, CHST2, CLDN8, CLEC11A, COL7A1, CPS1, CPVL, CRCT1, CRIP1, CRK, CRYAB, CSRP2, CX3CR1, CXADR, CXCL3, CYP26B1, DDX10, DHRS2,
DIO2, DKK1, DMD, DSP, EGR1, ERAP2, ETFB, FAM107A, FCGBP, FERMT1, FERMT2, FEZ2, FLNA, FMO1, FOSB, FOSL2, FXYD3, FZD1, GADD45B, GALC, GATA6, GJA1, GLDC, GPC3, GPM6B,
GPR18, GPR183, GPR65, GPRC5A, GPRC5B, GRAMD2B, GREB1, GSDME, HBEGF, HEPH, HERC5, HLA-DRA, HLTF, HMGCS1, HOPX, HPGD, HSD11B2, HSPA2, ID4, IFI16, IFI27, IGF2BP3, IGFBP4, IKZF1, IL15,
IL2RG, INAVA, KCNJ15, KCNN4, KCTD12, KLK10, KLK11, KLK6, KLK7, KLK8, KLRK1, KRT14, KRT15, KRT19, KRT7, LAMB1, LAMC1, LAMP5, LBH, LHFPL6, LIMCH1, LMCD1, LY75, MAGEA12, MAGEA3,
MAGEA6, MAL, MARCKSL1, MATN2, MECOM, MELK, MMD, MYRF, NAP1L3, NAT1, NCALD, NDRG1, NEBL, NKG7, NOP56, NPR3, NRCAM, NSG1, NVL, NXT2, OLFML2A, OXTR, PACSIN3, PALLD, PCNA,
PDE1A, PDLIM2, PEBP1, PEG10, PFKL, PFKP, PGLS, PIR, PITX1, PLAC8, PLIN3, PLLP, PLP1, PLPP1, PMP2, PNMA1, PNMA8A, PODXL, PPDPF, PPP1R13B, PRKCQ, PRKD3, PRMT1, PROM1, PRPS2,
PRSS21, PSCA, PTCH1, PTGER4, PTGES, PTHLH, PTTG1IP, PTX3, PUDP, PUF60, RASSF2, RBM34, RCAN1, RELB, RGS10, RHOF, RIN2, RIOX2, RNPS1, ROR1, RPS6KA1, RXYLT1, SCEL, SCGB1D2, SCGB2A1,
SCGB2A2, SERPINB2, SGCE, SLC1A1, SLC1A3, SLC39A14, SLC39A4, SLC39A8, SLC4A4, SMAD3, SMAD6, SMS, SNAI2, SORD, SOX9, SPARCL1, SRPX, TBX2, TCTA, TFAP2C, TFF1, TGFBR3, TICAM1, TKTL1, TM4SF1,
TMPRSS3, TNFAIP3, TPM4, TRAF1, TRIM16, TRPM4, TSPAN8, TYRP1, UBE2C, UBE2G2, UBE2S, UST, UTP14A, VLDLR, WT1, ZBED2, ZNF185

Down-regulated or lower (243):
CIAO3, CDH18, ZMYM2, PDIA4, GPNMB, EPHB2, HSPB3, ASPN, E2F2, PLEKHB1, ELL2, DEFA4, ZNHIT1, ADCY1, SIX1, CHST15, SNAP25, CD52, METTL5, AP3S1, DNAJB9, PLXND1, VGF, WIPI1, TPSB2,
NUSAP1, RIDA, SLC6A14, CD58, TXNDC9, TNIK, DSE, ARMCX3, CDK2AP1, OLFM4, PSMA2, FCGR2B, DBN1, TGFBR2, SFTPB, SOX11, COXFA4, AKR1C3, SNX7, CREB3L2, DEPP1, CRMP1, MYO1B, LSM5, NBEA,
HEBP2, FBN2, HLA-DQA1, RGCC, SIRT3, SMAD1, EYA1, RARRES2, SUN1, HMBOX1, S100A8, SCGB1A1, SUOX, MAN1A1, LYZ, RUFY2, FGF13, NNMT, DEFA6, OSBPL10, GSDMB, NAA16, RETREG1, NCOA3, BEX1,
FIS1, PLA2G2A, MT1E, CLINT1, AHSP, CAMP, AQP9, MANF, TBL1XR1, CTIF, TRAM1, ENPP4, SLC25A14, VPREB3, MAGED1, SEC14L1, CXCL9, ID1, PCP4, GLUL, RPS27L, MMP12, PCLAF, REG3A, SCARB2,
ROGDI, POU2AF1, MEF2C, REG1B, ANPEP, CAB39, FKBP11, PCLO, CLC, FADS3, DEPTOR, CTSB, TIMP1, NPTX1, TFPI2, CFB, CHI3L1, TRAF5, A2M, ITGAM, HBD, NDUFA5, CYTL1, ALOX5, BEX4,
BID, TGFBRAP1, P2RX1, FXYD1, PIK3C2A, MMP9, COL2A1, ZBTB20, FPR3, LST1, SERPINA4, ZBTB18, NPTX2, HOXB2, IFITM1, KIAA0513, OAZ1, ATP2A2, SRP9, CSF2RB, DMBT1, CASP10, KCNS3, STEAP3, CCDC92,
HP, CD46, C4BPA, CRHBP, ARMCX1, SFTPA2, SEL1L3, PLN, GNAS, RNF128, ALDH2, ENTPD4, ACVR2A, CA2, CCND2, TPSAB1, MLLT11, DAXX, GRIA2, ZNF117, TENT4A, SEMA3C, LXN, BACH2, P4HB,
LTB, PRDX2, SPCS3, MLXIP, MMP1, DHDDS, PRG2, ST6GAL1, SORBS1, HERPUD1, DACH1, GSN, TMEM140, ITGAE, GGH, TM6SF1, PTP4A3, CREG1, GOT2, CD200, DNAJA3, EIF5A, FAM3C, NEIL1, DYSF,
AUH, UQCR11, NCK1, PXDN, KCNK1, ALDH1A1, CEMIP, FNDC3A, BPIFA1, HGSNAT, CCNL2, RASGRP3, SPTSSA, HSPB7, RIPOR2, CYFIP2, CPA3, GNG7, ABHD2, HDC, TIMP3, MPO, DHRS1, CIT, AKR1C1,
COQ8A, SDS, HYOU1, AKR1C2, UGP2, AP3D1, IFNGR1, PRKAR2B, ASPH, PEX11B, CTSG, OAT, KCNB1, LMO3, MAP7, PTPRE, PRKAR1A, JCHAIN
